Organism: Mus musculus
Source: Enrichr library RNAseq Automatic GEO Signatures Mouse
Set type: genes differentially expressed between conditions of a GEO RNA-seq study

Up-regulated or higher (250):
H2ac22, Gm13237, Prc1, Mcm3, Mcm4, Pimreg, Foxm1, Aspm, Pask, Mcm10, Kcnk5, Cenpn, Rad54l, Spag5, Osbpl3, Wdr62, Aurka, H2ac15, Sytl3, Cdk6, Setbp1, Tmcc2, H2bc15, Ccnb2, Kntc1,
Mcm7, Bub1b, H3c4, Mcm5, Top2a, Brca1, Syce2, Brip1, HIST1H2AP, Gzmm, Ehd4, Bhlhe40, Plac8, Prr11, E2f3, Anxa2, Zfp367, H2ac8, Gins1, H2ac10, Bub1, H2bc3, Lair1, Atad5, Cit,
Gzmb, Gtse1, H3c6, Birc5, H4c18, Chaf1a, Dut, H3c8, Runx2, Exo1, H4c11, Sack1d, Racgap1, Ube2c, H2ac4, Pclaf, Espl1, Tfdp1, Rrm2, E2f2, Fen1, Mybl2, Tcf19, E2f1, Traip,
H3c11, Ect2, Pole, Ezh2, H2bc22, Tipin, H2bc12, Rad51, Chst11, Smc2, Hmmr, Kif2c, Tacc3, Slamf7, Ifitm1, H2ax, Cdkn2c, Fignl1, Nek2, Incenp, H1f5, Rfc3, H4c12, Lrrk1, Stil,
H4c6, H2bc18, Depdc1b, Gvin2, H3c7, Rad54b, H3c3, S100a6, Map3k8, H2bc13, Aqp9, H2bc8, Dhfr, Wee1, Mxd3, H2bc24, Mcm2, Cbx5, Kif11, Melk, Cks2, Myo1f, Trip13, H4c1, Ncapg,
Hmgb2, Stmn1, Kif18b, Arhgap19, Ccr5, H3c13, Cks1b, Prim1, Fbxo5, Mad2l1, Clspn, Esco2, H3c2, Cep55, Lmnb1, H2bc9, Cdc6, Dlgap5, Ncaph, Sgo2a, Cdca5, Kif14, H4c2, Spdl1, Hba-a1,
Topbp1, Cdk1, Kif23, Plek, Gem, Tpx2, Plk1, H2ac11, Mtfr2, Gmnn, Nusap1, H3c10, Mms22l, H2ac13, Lig1, Kpna2, Orc6, Zwilch, Iqgap3, H2bc4, Klrc1, Chtf18, Asf1b, Pim1, Serpinb6b,
Aurkb, Fancd2, Slbp, Cdca7, Tedc1, Nsd2, Ckap2, Il18rap, H2bc7, Nuf2, H2bc6, Ercc6l, Pcna, Hirip3, H2bc11, H1f1, Ccna2, Kif22, H4c14, Ckap2l, H3c15, Coro2a, Fanci, Rrm1, Hbb-bs,
Kif15, Ube2s, Hk2, BC030867, Slc7a5, Ticrr, Kif20a, Hba-a2, Cd22, Cdc20, Chaf1b, Cenpe, H3c1, Eomes, Ska3, Scart2, Bcl2l1, H4c4, 1700025G04Rik, Hells, Cdca2, Dtl, Mki67, H1f3, Chek1,
Cdc7, Odc1, H2bc14, Ncapg2, Samd3, Ccnb1, Cdca3, Cdca8, Kif4, Chsy1, Nup205, Pbk, Rfc4, Cdc45, Uhrf1, Mcm6, Atad2, Tmem97, Tm6sf1, H2ac6, Arhgap11a, Ccnf, Cenpf, Bard1, Hbb-bt

Down-regulated or lower (250):
Retreg1, Igf1r, Zfp113, Cyp2d22, Zfp169, Fbxo32, Letm2, Wnt5b, 1110032F04Rik, Tdrkh, S1pr1, Trib2, Ldlrap1, RP24-560O24.2, Trgc4, Tspan32, Matk, Zc3h6, Cyp4f13, Cd40lg, Egr2, Gprasp1, Klhl24, Crebl2, Nxpe3,
Mex3b, Mast4, Plekhg2, Ski, Patj, BC106179, Ralgps1, Klk9, Vamp1, Pdk2, Egr3, Arhgef18, Snx20, Tasor, Sp6, Myo10, Grm6, Cirbp, Smurf1, Smpdl3a, Arhgap20, Krabd3, Spsb1, Zfp329, Zbtb4,
Bcl9, Lrrc1, Sesn1, Rarg, Has3, Cnksr3, Igflr1, Ramp1, Gm4956, Zfp866, Clip2, Trdc, Smad4, Afap1, Ccr9, Smad7, Slurp1, Tbc1d4, Nipal1, Igsf23, Ift80, Znrf1, GM42641, Gm13285, Zfp763,
Pde4b, Pcmtd1, Ptgfrn, Itgae, Inpp5f, Map4k3, Zfp110, Ikzf4, Scg5, Dcdc2b, Map3k3, Slc27a6, Il17rb, Smad5, Bach2, Kmt5b, Mtmr10, Ggt5, Galnt9, Ncmap, Ldhd, Paqr7, Trpm1, Mturn, Tbc1d30,
Peli1, Dcun1d4, Foxp1, Abca1, Foxp3, Dapk1, Ypel3, Lzts1, Pde4d, Adamts6, Tubb2b, Basp1, Apc2, Ttc28, Rgs10, Tgfbr2, Frmd6, Calcoco1, Trdv2-2, Selenop, Pecam1, Tk2, Zscan2, Acvr1b, Card6,
Lrrc32, Zfp831, Tdrp, Insr, Pcmtd2, Ldhb, Zfp623, Gpr83, Atp9a, Zfp467, Ccpg1, Rab6b, Rflnb, Kat6b, L1cam, Spock2, St8sia6, Ldlrad4, Xkrx, Rab11fip1, Klf3, Trio, Sntb1, Heca, Klhl3,
Prr29, Rnf167, Ksr2, Lypd6b, Mamdc4, Otud1, Ephx1, Slc25a23, Izumo1r, Sox4, Bcl6, Crebrf, Tuba3a, Tgfbr3, Arhgap31, Ctdsp2, Ephb6, Arhgef11, Gm15280, Adh1, Il7r, Zhx2, Siral2, Prmt2, Smim14,
Snx33, Cep97, Cd55, Evi5l, Trav11, Rrm2b, Plekha7, Zfp748, Ids, Thra, Scml4, Ifngr2, Dbp, Mtss1, Alg2, Trim17, Lef1, Zfp719, Slc12a6, Rabac1, Gprc5b, Samtor, Ccm2, Jrk, Sec22c,
Ddr1, Arhgap29, Zfp28, Tsc22d3, Qprt, Tom1l2, Mxd4, Tcea2, Prkcz, Gm128, Cxcr6, Il6st, Sall2, Fam117b, Pde6b, Kdm5b, Calcrl, St8sia1, Zbtb7b, St6gal1, Irf6, Akt3, Kcnh2, Pacsin1, Castor2,
Cnn3, Scarf1, Neurl3, Pcnx1, Ptprf, Mthfsd, Epb41l1, Espn, Spint2, Cbarp, Cd83, Notch4, Gm12258, Kcna2, Gm11346, Stard5, Zer1, Exoc6b, Astl, Lrig1, Akap19, Pik3ip1, Glcci1, Tox, Sat1

Gene list: Donor T-Cells Day Bmt GSE144588 2
Study: GSE144588
